Organism: Homo sapiens
Source: Enrichr library LINCS L1000 Chem Pert
Set type: genes differentially expressed after treatment with a drug or compound
Resource: https://clue.io/

Up-regulated or higher (44):
- KIR3DL1 (killer cell immunoglobulin like receptor, three Ig domains and long cytoplasmic tail 1)
- AAK1 (AP2 associated kinase 1)
- NR0B2 (nuclear receptor subfamily 0 group B member 2)
- COCH (cochlin)
- ARHGAP19 (Rho GTPase activating protein 19)
- LAMP2 (lysosome associated membrane protein 2)
- HUS1 (HUS1 checkpoint clamp component)
- IFT122 (intraflagellar transport 122)
- APAF1 (apoptotic peptidase activating factor 1)
- FUBP1 (far upstream element binding protein 1)
- TBXA2R (thromboxane A2 receptor)
- AHCYL2 (adenosylhomocysteinase like 2)
- IL22RA1 (interleukin 22 receptor subunit alpha 1)
- CYP1A2 (cytochrome P450 family 1 subfamily A member 2)
- RTN3 (reticulon 3)
- ITIH4 (inter-alpha-trypsin inhibitor heavy chain 4)
- NOX4 (NADPH oxidase 4)
- PPIA (peptidylprolyl isomerase A)
- ZNF407 (zinc finger protein 407)
- LHCGR (luteinizing hormone/choriogonadotropin receptor)
- IER3IP1 (immediate early response 3 interacting protein 1)
- APOBEC3B (apolipoprotein B mRNA editing enzyme catalytic subunit 3B)
- ID4 (inhibitor of DNA binding 4)
- PTGDR (prostaglandin D2 receptor)
- NRP1 (neuropilin 1)
- CAND2 (cullin associated and neddylation dissociated 2 (putative))
- TG (thyroglobulin)
- PRPF18 (pre-mRNA processing factor 18)
- CALU (calumenin)
- OGT (O-linked N-acetylglucosamine (GlcNAc) transferase)
- DNAJC6 (DnaJ heat shock protein family (Hsp40) member C6)
- PPFIBP2 (PPFIB scaffold protein 2)
- ZNF132 (zinc finger protein 132)
- ANAPC5 (anaphase promoting complex subunit 5)
- QKI (QKI, KH domain containing RNA binding)
- ITCH (itchy E3 ubiquitin protein ligase)
- AGO2 (argonaute RISC catalytic component 2)
- PRR14 (proline rich 14)
- DCAF11 (DDB1 and CUL4 associated factor 11)
- ATP6V0A1 (ATPase H+ transporting V0 subunit a1)
- CDC14A (cell division cycle 14A)
- TGFB2 (transforming growth factor beta 2)
- TCF12 (transcription factor 12)
- CD40 (CD40 molecule)

Down-regulated or lower (48):
- ABHD6 (abhydrolase domain containing 6, acylglycerol lipase)
- ALOX5AP (arachidonate 5-lipoxygenase activating protein)
- ALX3 (ALX homeobox 3)
- AMDHD2 (amidohydrolase domain containing 2)
- APEH (acylaminoacyl-peptide hydrolase)
- ARID3B (AT-rich interaction domain 3B)
- ARPC2 (actin related protein 2/3 complex subunit 2)
- ASMT (acetylserotonin O-methyltransferase)
- ATP6V0E1 (ATPase H+ transporting V0 subunit e1)
- ATXN7L1 (ataxin 7 like 1)
- AURKA (aurora kinase A)
- BCR (BCR activator of RhoGEF and GTPase)
- BSPRY (B-box and SPRY domain containing)
- CA12 (carbonic anhydrase 12)
- CACNB1 (calcium voltage-gated channel auxiliary subunit beta 1)
- CARMIL1 (capping protein regulator and myosin 1 linker 1)
- CASKIN2 (CASK interacting protein 2)
- CLN3 (CLN3 lysosomal/endosomal transmembrane protein, battenin)
- COL5A1 (collagen type V alpha 1 chain)
- CTTN (cortactin)
- CYLD (CYLD lysine 63 deubiquitinase)
- DNAJB4 (DnaJ heat shock protein family (Hsp40) member B4)
- DPF2 (double PHD fingers 2)
- EIF2B3 (eukaryotic translation initiation factor 2B subunit gamma)
- EML3 (EMAP like 3)
- EPHA3 (EPH receptor A3)
- FBXO11 (F-box protein 11)
- GFAP (glial fibrillary acidic protein)
- H3C12 (H3 clustered histone 12)
- HS3ST1 (heparan sulfate-glucosamine 3-sulfotransferase 1)
- HSD17B11 (hydroxysteroid 17-beta dehydrogenase 11)
- KIF14 (kinesin family member 14)
- KLHL21 (kelch like family member 21)
- MNAT1 (MNAT1 component of CDK activating kinase)
- NNT (nicotinamide nucleotide transhydrogenase)
- NPRL2 (NPR2 like, GATOR1 complex subunit)
- NUSAP1 (nucleolar and spindle associated protein 1)
- PSME2 (proteasome activator subunit 2)
- PTK2B (protein tyrosine kinase 2 beta)
- SATB1 (SATB homeobox 1)
- SESN1 (sestrin 1)
- SH3BP5 (SH3 domain binding protein 5)
- SMNDC1 (survival motor neuron domain containing 1)
- SOX11 (SRY-box transcription factor 11)
- STAT5B (signal transducer and activator of transcription 5B)
- USP14 (ubiquitin specific peptidase 14)
- USP6NL (USP6 N-terminal like)
- ZNF586 (zinc finger protein 586)

Gene list: CPC008 HT29 6H-ncgc00184834-01-10.0
